# CPC004 PC3 24H-sb 218078-10.0

Organism: Homo sapiens
Source: Enrichr library LINCS L1000 Chem Pert
Set type: genes differentially expressed after treatment with a drug or compound
Resource: https://clue.io/

Up-regulated or higher (51):
- ABCA6 (ATP binding cassette subfamily A member 6)
- ADH5 (alcohol dehydrogenase 5 (class III), chi polypeptide)
- ANKEF1 (ankyrin repeat and EF-hand domain containing 1)
- ANKRA2 (ankyrin repeat family A member 2)
- AP2S1 (adaptor related protein complex 2 subunit sigma 1)
- AQP1 (aquaporin 1 (Colton blood group))
- ASRGL1 (asparaginase and isoaspartyl peptidase 1)
- ATP2B1 (ATPase plasma membrane Ca2+ transporting 1)
- ATP2B2 (ATPase plasma membrane Ca2+ transporting 2)
- BCKDHB (branched chain keto acid dehydrogenase E1 subunit beta)
- BTF3P11 (basic transcription factor 3 pseudogene 11)
- CALD1 (caldesmon 1)
- CDC14B (cell division cycle 14B)
- CEACAM1 (CEA cell adhesion molecule 1)
- CLCN7 (Cl-/H+ antiporter 7)
- CLK2 (CDC like kinase 2)
- CXCR4 (C-X-C motif chemokine receptor 4)
- DCAF10 (DDB1 and CUL4 associated factor 10)
- DNAAF2 (dynein axonemal assembly factor 2)
- DNM1L (dynamin 1L)
- DTNA (dystrobrevin alpha)
- DTNB (dystrobrevin beta)
- EI24 (EI24 autophagy associated transmembrane protein)
- EMC7 (ER membrane protein complex subunit 7)
- ENPP1 (ectonucleotide pyrophosphatase/phosphodiesterase 1)
- EPS8 (EGFR pathway substrate 8, signaling adaptor)
- FAM13B (family with sequence similarity 13 member B)
- FASTKD5 (FASTK mitochondrial RNA regulator 5)
- HAVCR1 (hepatitis A virus cellular receptor 1)
- HINT1 (histidine triad nucleotide binding protein 1)
- JPT2 (Jupiter microtubule associated homolog 2)
- KCND3 (potassium voltage-gated channel subfamily D member 3)
- LAP3 (leucine aminopeptidase 3)
- NALF2 (NALCN channel auxiliary factor 2)
- NHLRC2 (NHL repeat containing 2)
- NOS3 (nitric oxide synthase 3)
- NPBWR2 (neuropeptides B and W receptor 2)
- NPEPL1 (aminopeptidase like 1)
- PAX8 (paired box 8)
- PCMT1 (protein-L-isoaspartate (D-aspartate) O-methyltransferase)
- PHKB (phosphorylase kinase regulatory subunit beta)
- PKLR (pyruvate kinase L/R)
- PMP22 (peripheral myelin protein 22)
- RAD50 (RAD50 double strand break repair protein)
- REEP4 (receptor accessory protein 4)
- RPA1 (replication protein A1)
- RREB1 (ras responsive element binding protein 1)
- SLC27A3 (solute carrier family 27 member 3)
- TAF1A (TATA-box binding protein associated factor, RNA polymerase I subunit A)
- TBC1D1 (TBC1 domain family member 1)
- UBE2C (ubiquitin conjugating enzyme E2 C)

Down-regulated or lower (55):
BRCA2, POP4, EPN1, ATF1, DDAH1, DICER1, ASGR2, GAPVD1, SLC5A6, DRP2, TBPL1, RUVBL1, HNRNPH3, FERMT2, CD164, FBXO11, ARHGAP22, INTS3, APOC4, SNHG20, ERAP1, GTF2H3, AKT1, F7, ASF1A,
CHD7, FAM215A, TRIM2, ASH1L, CYP1A2, CCND1, PLK1, DPYD, DHRS2, GRN, CROCCP3, BIRC2, CEP85, DR1, PPIA, FAM222B, BMP15, APOD, AP3D1, CEACAM3, ATF7IP, GCAT, DCUN1D4, ARHGAP19, CDKN2D,
DIPK2B, ALG12, H2BC8, EPM2AIP1, DPYSL4
